# Topotecan (hydrochloride)_SHP-77

Organism: Homo sapiens
Source: Harmonizome dataset Tahoe Therapeutics Tahoe 100M Perturbation Atlas
Set type: drug perturbation
Association: gene-drug perturbation associations by differential expression of gene following drug perturbation
Measurement: gene expression by RNA-seq

Topotecan (hydrochloride) perturbation in SHP-77 cell line (Tahoe Therapeutics)

Increased expression (100):
PLOD2, VEGFA, TOP2A, SMC1A, SMOC1, REV3L, SPTBN1, HSP90AB1, CA8, GRB10, CHGB, NDRG1, ZNF292, CTNNA1, UBR5, GBE1, MBNL2, TPM3, PCM1, NUP58, TSPYL2, MYH9, HIVEP2, CCNY, SPAG5,
PPME1, FAM13A, XPO1, CKAP5, RNASE12, DYRK1A, PPP6R3, DNAJC5, IQGAP3, ECT2, LIFR, JAM3, PRPF8, GPCPD1, DTNA, SRRM2, EEF2, PNN, AFF1, PGAP1, MPRIP, SET, GRAMD4, CCNL1, CHD7,
NUF2, BHLHE40, ARGLU1, MED13L, CDK5RAP2, RPL3, DOT1L, KDM1A, MIS18BP1, CENPF, SSBP2, ATAD2, PPP1R15A, KMT2E, LMNB1, PFKFB4, DNMT1, NUMA1, BNIP3, DIAPH1, HUWE1, PPP2R2A, NBAS, POLR2B, EGLN1,
NCKAP1, RIMBP2, P4HA1, INCENP, FAT1, RACGAP1, CEP152, RPRD2, AHDC1, BCLAF1, EIF4B, YY1AP1, SLC5A3, PIAS2, KDM3A, NEDD4L, ANLN, NT5C3A, NPM1, HOOK2, FHIP1A, CASC3, HNRNPDL, PSME4, ANP32E

Decreased expression (100):
NALF1, RIMS2, NRG1, GRIK1, GPC6, FTL, SNTG1, GAPDH, MT2A, HSPA5, CALCA, PTMA, PDE10A, KCNB2, NKAIN2, RPLP1, STC1, SMYD3, ZBTB20, SYT1, RPS21, STXBP5, GPC5, ENO1, NBEA,
PLCB1, MYCBP2, FGF14, NCKAP5, PTCHD4, CNKSR3, INHBA, TXNRD1, TMSB10, LOC112694756, SLC7A2, TSHZ2, RPS6, RPS8, TENM1, CNTNAP2, ACTG1, KCND2, EGR1, RPL37, IGFBP2, PDE4D, S100A9, KIF26B, ATP5F1E,
PITPNC1, PEX5L, RPL8, UBB, RPLP0, RPS16, NOVA1, IFI6, TPT1, RPL26, RNF213, WWOX, LSAMP, DOCK5, PHF14, CHGA, PEG10, ISG15, STXBP5L, ASH1L, MDGA2, RPL34, IGFBP5, CPE, RPL23,
ST18, CACNA2D1, ARL6IP1, RPL38, RPL31, SCG2, FNDC3A, ADARB2, SLC35F4, STAT1, KPNB1, RPS19, HSP90B1, ARB2A, RPS5, FBXL17, GNAS, RPS3, EFNA5, RPL35, RPL30, RPS27A, GDAP1, RPL32, RPL35A
